# norfloxacin-5985

Organism: Homo sapiens
Source: Enrichr library Old CMAP
Set type: genes differentially expressed after treatment with a drug or compound
Resource: http://www.broadinstitute.org/cmap/

Up-regulated or higher (100):
AAGAB, ACAA2, ACADS, AFDN, AKAP5, AKT3, APC, APOM, APP, ARNT, BAZ2A, BCAT1, BORCS6, CACNA1D, CACNG1, CAMK2B, CASP1, CCDC121, CCDC28B, CCDC93, CD58, CDC25C, CFAP410, CHI3L1, CNPY4,
CYP4F11, DAPK2, DENND1C, DNAJB12, DOCK6, DOK3, DPP4, DRD2, DSC3, DUSP2, ENPP2, FADS3, FBXO22, FSHB, FZD10, GPR137, GPRIN2, HHAT, HLA-DPA1, HRG, IRF4, ITGB3, KCNAB2, KIR2DL1, KLRD1,
KMT2A, KRT6B, LARP7, LCOR, LOC100289109, MAL, METTL16, MGC12488, MLANA, MYL4, MYOZ1, MYOZ3, NDST1, OSBP2, OTUD7B, OXCT2, PAX8, PBOV1, PCDHB8, PDGFA, PML, PPFIBP2, QKI, RB1, RETN,
S100A8, S100A9, SCAF4, SLC35E2A, SLC43A3, SLPI, SPTBN5, STK24, SUGP1, SYT13, TAPBP, TIMM17A, TPMT, TRH, TRIM3, TUBA4B, UBOX5, USP2, UTP14A, UTP25, WLS, ZER1, ZFHX4, ZFP36L2, ZNF222

Down-regulated or lower (100):
- ADAM15 (ADAM metallopeptidase domain 15)
- ALKBH4 (alkB homolog 4, lysine demethylase)
- ALPK1 (alpha kinase 1)
- ARHGDIG (Rho GDP dissociation inhibitor gamma)
- ARHGEF10L (Rho guanine nucleotide exchange factor 10 like)
- ASB7 (ankyrin repeat and SOCS box containing 7)
- B9D2 (B9 domain containing 2)
- BFSP1 (beaded filament structural protein 1)
- CCDC85C (coiled-coil domain containing 85C)
- CEP85 (centrosomal protein 85)
- CHAC1 (ChaC glutathione specific gamma-glutamylcyclotransferase 1)
- CHKB (choline kinase beta)
- CLCN5 (Cl-/H+ antiporter 5)
- DNAJC17 (DnaJ heat shock protein family (Hsp40) member C17)
- DNMT3A (DNA methyltransferase 3 alpha)
- DRD1 (dopamine receptor D1)
- DSCAM (DS cell adhesion molecule)
- DYRK3 (dual specificity tyrosine phosphorylation regulated kinase 3)
- EIF2S3 (eukaryotic translation initiation factor 2 subunit gamma)
- EIF5A2 (eukaryotic translation initiation factor 5A2)
- ELOVL4 (ELOVL fatty acid elongase 4)
- ERCC4 (ERCC excision repair 4, endonuclease catalytic subunit)
- ERN2 (endoplasmic reticulum to nucleus signaling 2)
- FAAP24 (FA core complex associated protein 24)
- FAM131A (family with sequence similarity 131 member A)
- FBXW7 (F-box and WD repeat domain containing 7)
- FLJ10213
- FLRT3 (fibronectin leucine rich transmembrane protein 3)
- FRK (fyn related Src family tyrosine kinase)
- GAMT (guanidinoacetate N-methyltransferase)
- GINS4 (GINS complex subunit 4)
- GIT1 (GIT ArfGAP 1)
- GIT2 (GIT ArfGAP 2)
- GRTP1 (growth hormone regulated TBC protein 1)
- GTF2H3 (general transcription factor IIH subunit 3)
- GUSBP3 (GUSB pseudogene 3)
- HOXD11 (homeobox D11)
- HP1BP3 (heterochromatin protein 1 binding protein 3)
- IDI2-AS1 (IDI2 antisense RNA 1)
- IFI6 (interferon alpha inducible protein 6)
- IFT81 (intraflagellar transport 81)
- IL1RAPL2 (interleukin 1 receptor accessory protein like 2)
- IQSEC2 (IQ motif and Sec7 domain ArfGEF 2)
- IRAK4 (interleukin 1 receptor associated kinase 4)
- IRF9 (interferon regulatory factor 9)
- KANSL1L (KAT8 regulatory NSL complex subunit 1 like)
- KCNF1 (potassium voltage-gated channel modifier subfamily F member 1)
- LOC100288007
- LOC100288387
- LOC202181
- LYRM9 (LYR motif containing 9)
- MOCS3 (molybdenum cofactor synthesis 3)
- NBEAL2 (neurobeachin like 2)
- NFKBIB (NFKB inhibitor beta)
- NUPR1 (nuclear protein 1, transcriptional regulator)
- NXPH4 (neurexophilin 4)
- OPA3 (outer mitochondrial membrane lipid metabolism regulator OPA3)
- OSGEP (O-sialoglycoprotein endopeptidase)
- OTUB2 (OTU deubiquitinase, ubiquitin aldehyde binding 2)
- PAQR6 (progestin and adipoQ receptor family member 6)
- PDE12 (phosphodiesterase 12)
- PIGQ (phosphatidylinositol glycan anchor biosynthesis class Q)
- PITX1 (paired like homeodomain 1)
- PLD3 (phospholipase D family member 3)
- POMT2 (protein O-mannosyltransferase 2)
- PRRG2 (proline rich and Gla domain 2)
- PRRG4 (proline rich and Gla domain 4)
- PTCD1 (pentatricopeptide repeat domain 1)
- PUS7L (pseudouridine synthase 7 like)
- RAB30 (RAB30, member RAS oncogene family)
- RFWD3 (ring finger and WD repeat domain 3)
- RHPN1-AS1 (RHPN1 antisense RNA 1)
- RPAP1 (RNA polymerase II associated protein 1)
- S100A4 (S100 calcium binding protein A4)
- SAMD9 (sterile alpha motif domain containing 9)
- SGTA (small glutamine rich tetratricopeptide repeat co-chaperone alpha)
- SLC2A8 (solute carrier family 2 member 8)
- ST3GAL5 (ST3 beta-galactoside alpha-2,3-sialyltransferase 5)
- STEEP1 (STING1 ER exit protein 1)
- SUZ12P1 (SUZ12 pseudogene 1)
- TEDC2 (tubulin epsilon and delta complex 2)
- TH (tyrosine hydroxylase)
- TMEM120B (transmembrane protein 120B)
- TRABD (TraB domain containing)
- TRAF2 (TNF receptor associated factor 2)
- TRMT2B (tRNA methyltransferase 2B)
- UBE2L6 (ubiquitin conjugating enzyme E2 L6)
- WDR76 (WD repeat domain 76)
- XPNPEP3 (X-prolyl aminopeptidase 3)
- XRCC2 (X-ray repair cross complementing 2)
- ZBTB48 (zinc finger and BTB domain containing 48)
- ZFP37 (ZFP37 zinc finger protein)
- ZNF16 (zinc finger protein 16)
- ZNF219 (zinc finger protein 219)
- ZNF329 (zinc finger protein 329)
- ZNF408 (zinc finger protein 408)
- ZNF652 (zinc finger protein 652)
- ZNF721 (zinc finger protein 721)
- ZNF778 (zinc finger protein 778)
- ZNF91 (zinc finger protein 91)
